BD-59-MG06_0.1uM
Homo sapiens, Harmonizome dataset NIBR DRUG-seq U2OS MoA Box Gene Expression Profiles

Dose=0.1uM, Resiquimod, TLR8 Receptor Agonists;Interferon Inducers;TNF-alpha Production Inducers;TLR7 Receptor Agonists targeting TLR7, TLR8 (Novartis, 159603)

Link: https://pubchem.ncbi.nlm.nih.gov/compound/159603
Set type: drug perturbation
Association: gene-drug perturbation associations by differential expression of gene following drug perturbation
Measurement: gene expression by RNA-seq

Increased expression (3):
GNAS AKR1B15 RPS13

Decreased expression (4):
- SMG1 (SMG1 nonsense mediated mRNA decay associated PI3K related kinase)
- CAPN15 (calpain 15)
- MADD (MAP kinase activating death domain)
- LAMC3 (laminin subunit gamma 3)
